Gene set: Pioglitazone_SW 1271
Species: Homo sapiens
Database: Harmonizome dataset Tahoe Therapeutics Tahoe 100M Perturbation Atlas
Description: Pioglitazone perturbation in SW 1271 cell line (Tahoe Therapeutics)
Set type: drug perturbation
Association: gene-drug perturbation associations by differential expression of gene following drug perturbation
Measurement: gene expression by RNA-seq

Increased expression (100):
HNRNPA2B1 HSP90AA1 SET INSIG1 TOP2A TPT1 HNRNPU HNRNPH1 HNRNPA1 ERRFI1 MKI67 GFPT1 SF3B1 SRP54 NPM1 MINDY2 CALM2 SLC2A3 RPL12 SBNO1 PDGFA DGKD ECT2 CKAP5 ZCCHC7
MGAT5 BIRC5 SF3B2 IPO5 COPG1 CENPF CEP250 NUMA1 STX18 EEF2 FBXW7 SPAG9 RPL23 HIPK3 NAP1L1 SEC23A ARIH1 HMMR TMEM248 HMGB2 RSRP1 P4HA1 KNL1 RASA2 RACGAP1
PHF3 PLCB1 XPO6 MSN KIF23 ETNK1 COQ10B SETD5 PDE10A COPB1 CDK5RAP2 DLGAP5 SEC62 KDM3A CKAP2 BTN3A3 MMS22L SDK1 MYO1D TPX2 CRADD ANXA1 TIAL1 SPAG5 SPTY2D1
HJURP RBPJ EPB41L2 MAP1LC3B MRE11 CCNL1 ZC3H13 CIB1 NUCB2 TPM3 PALS1 CRIM1 NRAS RPL19 ELOVL5 EEF1A1 FANCI CAPRIN1 HNRNPR RCOR1 GNL2 ANP32B PCBP3 LRPPRC SOCS5

Decreased expression (100):
- GAPDH (glyceraldehyde-3-phosphate dehydrogenase)
- FNDC3B (fibronectin type III domain containing 3B)
- TMSB10 (thymosin beta 10)
- PLOD2 (procollagen-lysine,2-oxoglutarate 5-dioxygenase 2)
- IGFBP3 (insulin like growth factor binding protein 3)
- ZC3HAV1 (zinc finger CCCH-type containing, antiviral 1)
- IMMP2L (inner mitochondrial membrane peptidase subunit 2)
- DST (dystonin)
- SMYD3 (SET and MYND domain containing 3)
- ITGA2 (integrin subunit alpha 2)
- SERPINE2 (serpin family E member 2)
- PHLDB2 (pleckstrin homology like domain family B member 2)
- FMN1 (formin 1)
- TRIO (trio Rho guanine nucleotide exchange factor)
- PRKCA (protein kinase C alpha)
- ZBTB20 (zinc finger and BTB domain containing 20)
- HMGA2 (high mobility group AT-hook 2)
- IGF2 (insulin like growth factor 2)
- ERC2 (ELKS/RAB6-interacting/CAST family member 2)
- FMNL2 (formin like 2)
- MKLN1 (muskelin 1)
- DPYD (dihydropyrimidine dehydrogenase)
- HIVEP2 (HIVEP zinc finger 2)
- ATG7 (autophagy related 7)
- FTH1 (ferritin heavy chain 1)
- KCNMA1 (potassium calcium-activated channel subfamily M alpha 1)
- BIRC3 (baculoviral IAP repeat containing 3)
- AKAP13 (A-kinase anchoring protein 13)
- DYNC2H1 (dynein cytoplasmic 2 heavy chain 1)
- TBC1D5 (TBC1 domain family member 5)
- MYO9A (myosin IXA)
- SCAPER (S-phase cyclin A associated protein in the ER)
- EIF4G3 (eukaryotic translation initiation factor 4 gamma 3)
- PALM2AKAP2 (PALM2 and AKAP2 fusion)
- CD44 (CD44 molecule (IN blood group))
- OSMR (oncostatin M receptor)
- ERBIN (erbb2 interacting protein)
- MAP4K4 (mitogen-activated protein kinase kinase kinase kinase 4)
- SAMD4A (sterile alpha motif domain containing 4A)
- FLNB (filamin B)
- DSCAM (DS cell adhesion molecule)
- RIGI (RNA sensor RIG-I)
- LRRFIP1 (LRR binding FLII interacting protein 1)
- CTNNA1 (catenin alpha 1)
- GBE1 (1,4-alpha-glucan branching enzyme 1)
- TGFBR2 (transforming growth factor beta receptor 2)
- FAM3C (FAM3 metabolism regulating signaling molecule C)
- UBE2E2 (ubiquitin conjugating enzyme E2 E2)
- ZMYND8 (zinc finger MYND-type containing 8)
- POTEF (POTE ankyrin domain family member F)
- PKM (pyruvate kinase M1/2)
- PICALM (phosphatidylinositol binding clathrin assembly protein)
- DDX5 (DEAD-box helicase 5)
- PCNX4 (pecanex 4)
- ATM (ATM serine/threonine kinase)
- SLC25A37 (solute carrier family 25 member 37)
- AKAP12 (A-kinase anchoring protein 12)
- TRIP12 (thyroid hormone receptor interactor 12)
- SVIL (supervillin)
- AHNAK (AHNAK nucleoprotein)
- ANKHD1 (ankyrin repeat and KH domain containing 1)
- PARD3 (par-3 family cell polarity regulator)
- ANGPTL4 (angiopoietin like 4)
- IFIT2 (interferon induced protein with tetratricopeptide repeats 2)
- MAP3K2 (mitogen-activated protein kinase kinase kinase 2)
- PIAS1 (protein inhibitor of activated STAT 1)
- VIM (vimentin)
- DDX17 (DEAD-box helicase 17)
- ATXN1 (ataxin 1)
- ATG10 (autophagy related 10)
- PRSS23 (serine protease 23)
- UGGT2 (UDP-glucose glycoprotein glucosyltransferase 2)
- NAV3 (neuron navigator 3)
- FNIP1 (folliculin interacting protein 1)
- RAD51B (RAD51 paralog B)
- AKT3 (AKT serine/threonine kinase 3)
- IGF2BP3 (insulin like growth factor 2 mRNA binding protein 3)
- NR3C1 (nuclear receptor subfamily 3 group C member 1)
- NCOA1 (nuclear receptor coactivator 1)
- TAOK1 (TAO kinase 1)
- NT5E (5'-nucleotidase ecto)
- UACA (uveal autoantigen with coiled-coil domains and ankyrin repeats)
- SQSTM1 (sequestosome 1)
- AGAP1 (ArfGAP with GTPase domain, ankyrin repeat and PH domain 1)
- PTPN14 (protein tyrosine phosphatase non-receptor type 14)
- TANC2 (tetratricopeptide repeat, ankyrin repeat and coiled-coil containing 2)
- UBC (ubiquitin C)
- SEMA3A (semaphorin 3A)
- PCED1B (PC-esterase domain containing 1B)
- EFNA5 (ephrin A5)
- YWHAZ (tyrosine 3-monooxygenase/tryptophan 5-monooxygenase activation protein zeta)
- NALCN (sodium leak channel, non-selective)
- TAOK3 (TAO kinase 3)
- ZNF609 (zinc finger protein 609)
- PRR16 (proline rich 16)
- BABAM2 (BRISC and BRCA1 A complex member 2)
- CYTH1 (cytohesin 1)
- MAP2K5 (mitogen-activated protein kinase kinase 5)
- MAPKAP1 (MAPK associated protein 1)
- STXBP1 (syntaxin binding protein 1)
